Organism: Homo sapiens
Source: Enrichr library RNAseq Automatic GEO Signatures Human
Set type: genes differentially expressed between conditions of a GEO RNA-seq study

Up-regulated or higher (250):
BTG1, NFKBIA, MT1X, ADM, MAFA, RUMY1, EXT1, HS3ST3B1, ADGRF3, MT1E, NFKB2, FCMR, SLC50A1, PHLDA2, MRPL57, TNFAIP8, BCL2L1, CDKN2A, CHMP1B, PNPLA4, TXNDC12, RPL36, CACNA1D, AC083899.1, PMAIP1,
IL6, ATF3, CIMIP2A, HES1, SPN, SIGLEC10, CXCL3, FZD10, NSMCE3, SERPINB8, AQP3, NR4A1, ARHGAP15, ZNF883, RP11-286N22.8, RANBP6, MYT1L, SIX4, AC245100.1, GADD45A, ATOH8, CHAC1, OTUD1, DUSP1, NIBAN3,
SYT17, TSC22D3, ARIH2OS, GTF2IRD2B, TNFSF13, UGP2, PIM3, ELF3, BHLHE40, C6orf62, LNP1, LURAP1L, TIMM10B, ST7L, TBXA2R, CEBPB, NDUFA5, HDIP1, F11R, FAU, BASP1, OCIAD1, TCF21, BEST1, JUND,
MANF, MOCS3, ING1, YWHAE, FOS, EPOR, CCL20, BIRC2, NEU1, BRI3, YOD1, ANP32E, MTRNR2L11, ZNF347, AC241585.1, RASD1, EXOC3L4, C11orf71, LEKR1, CPEB4, MLLT11, TRERF1, MEX3C, PELO, VAMP2,
SARS1, BCL3, CITED4, RIMBP3C, PPP1R15A, PTMA, MT2A, SFR1, ARF4, PCBP1, SLC16A1, NUP62, BDKRB2, MRFAP1, DUSP5, PLCG2, DPM3, GPX1, EIF1, MRPS24, H1-10, CXCL8, KLF10, SOCS3, TCIM,
SNAI2, RP11-10O17.1, SAV1, MED11, KLF2, DYNLT2, WRAP53, NUAK2, RPL12P2, CATSPER2P1, JSRP1, HSPB8, PHLDA1, CENPL, MCL1, ZFP36, TOGARAM2, NFKBIZ, C8orf74, ID2, PTGS2, HSPA5, CCDC71L, CITED2, HECW2,
MECOM, DHRS7B, EXTL2, GNG7, DUSP4, CYSRT1, C1orf35, ARL4A, MAD2L1BP, CDKN2B, JUNB, TXNIP, ARHGAP30, CFL1P1, CALR, OAZ1, EID1, CDK2AP2, SRSF1, SLAMF7, STX6, ARF6, RBMS3, ASNS, IRF1,
ATP5IF1, CDKN1A, SLC30A1, HARBI1, STC2, GCNT2, IER2, MATCAP2, KDSR, CSTF2T, C4orf36, TMEM52B, RGS2, MIS12, SOCS1, LMO3, IER3, PERP, H3-3B, SAT1, PABIR1, PDE10A, KLLN, DDIT4, TPBG,
KCNJ6, UBB, HOXB13, GDF15, FAM120AOS, HMBS, CCN2, ZNF281, TZMP1, CDKN1C, UBALD2, PPDPF, FTH1, IER5, SMIM10L1, SBK1, TMSB4X, HLA-V, RP11-211G3.2, MAFF, CXCL2, HEXIM1, H1-0, BTBD19, TNFAIP2,
H2AJ, ZNF354B, DDB2, RPS27, HLA-B, GABARAPL1, CD300E, EGR1, FLOT1, PIM1, C12orf57, BBC3, LRTM1, RILPL2, TSPYL1, SPATA33, PECAM1, GADD45B, CCDC163, GABARAP, WDR5B, TAF9, DR1, EMX2, JUN

Down-regulated or lower (250):
AARS2 ABCC5 AC010646.3 AC254944.1 ACAD9 ACOT8 ACTL10 ADCY6 AGAP4 AGPAT2 AIP AKAP8L ANKRD27 ANKRD36 AOPEP AP2A2 ARHGEF2 ARPC4-TTLL3 ATAD3A ATP5MK AURKAP1 BAIAP2L1 BZW1P2 C11orf24 CAMKK1
CCAR1 CCNF CDC16 CDCA8 CEP85 CH507-9B2.4 CHD1L CHORDC1 CIT CLK2 CMTR1 CORO7-PAM16 CPNE7 CPSF4 CRBN CROCCP2 DAB2IP DBNL DDAH2 DDX12P DDX55 DENND4B DGCR8 DHX35 DHX37
DNA2 DNAJC2 DOCK1 DOCK5 DPH7 DRG2 DROSHA DUXAP9 DYNC2I2 EIF1AXP1 ENGASE ENOSF1 ERCC2 ESRP2 EVPL EZH1 F8A2 FAM217B FAM50A FANCA FANCI FARSA FHIP1B FKBP15 FLRT1
FNBP4 FYCO1 GGA3 GIGYF1 GIT1 GOSR2 GPAM GPATCH4 GTF2IP1 GTPBP2 GUCY2EP HCN3 HDAC3 HERC2P2 HNRNPUP1 HSBP1L1 IGHMBP2 INCENP IQCB1 IQSEC1 ITCH ITFG2 ITPR1 KBTBD11-OT1 KIF11
KIF18B KIF2C KIFC1 LAMA3 LIG1 LMTK1 LPCAT1 LRP8 LRRC75A MAP3K14 MAP3K3 MAP4K3 MCM3 MCMDC2 MDN1 MICALL2 MIGA2 MPP3 MTA1 MTCH1 MTMR12 MTND1P23 MTRR MTSS2 NAA40
NADK NADSYN1 NAT10 NBPF10 NBPF14 NBPF15 NBPF19 NBPF20 NCAPH NDOR1 NDUFS8 NEURL4 NFATC2IP NGDN NISCH NMT1 NOSIP NOTCH1 NPHP4 NPIPA8 NPIPB3 NPRL2 NSMF NSUN5P2 NUP205
NUP85 NVL ODR4 ORC3 PATL1 PCED1A PCGF3 PDXK PEDS1-UBE2V1 PES1 PLAGL2 PLEKHG3 PLXNA1 PMS2P10 POLR3E PREX1 PRMT1 PRPF3 PRSS12 PTCD3 PTPA PTPN18 PUM3 PUS7 PZP
RAP1GAP2 RBM10 RBM19 RGPD3 RGS3 RHPN1 RIMS4 RNF114 RNF216 RP11-1280N14.3 RP11-22B23.1 RP11-438J1.1 RP11-673C5.1 RPL12P16 RPL22L1 RRP36 SCUBE3 SF3A2 SFXN4 SGTA SH3GLB2 SLC12A4 SLC25A28 SLC29A2 SLC36A1
SLC6A6 SLC6A9 SLC7A6 SMC3 SMG1P2 SMG1P4 SRP54-AS1 STAG3L2 STK40 STRIP1 STXBP1 SUDS3P1 SUPT7L SUV39H1 TBC1D3L TELO2 TEX2 TIA1 TJAP1 TMEM161A TMEM63A TNPO2 TOP3A TPD52L2 TRAPPC12
TRIT1 TRRAP TTLL4 UBAP2 UBAP2L UBE2O UQCC2 URB1 VPS33B WASH3P WASH5P WASH6P WASHC4 WDR5 WDR62 WDR75 XPO5 XPO6 XYLB YEATS2 ZBTB5 ZDHHC23 ZFYVE27 ZNF507 ZNF740

Set: Screen Isoginkgetin Blocks Elongation GSE86857 1
Study: GSE86857
